# Lenalidomide (hemihydrate)_SW 1088

Organism: Homo sapiens
Source: Harmonizome dataset Tahoe Therapeutics Tahoe 100M Perturbation Atlas
Set type: drug perturbation
Association: gene-drug perturbation associations by differential expression of gene following drug perturbation
Measurement: gene expression by RNA-seq

Lenalidomide (hemihydrate) perturbation in SW 1088 cell line (Tahoe Therapeutics)

Increased expression (100):
- MT2A (metallothionein 2A)
- EXT1 (exostosin glycosyltransferase 1)
- LOXL2 (lysyl oxidase like 2)
- HSP90B1 (heat shock protein 90 beta family member 1)
- B2M (beta-2-microglobulin)
- TGFBI (transforming growth factor beta induced)
- GBE1 (1,4-alpha-glucan branching enzyme 1)
- CDK13 (cyclin dependent kinase 13)
- GFPT1 (glutamine--fructose-6-phosphate transaminase 1)
- AKAP12 (A-kinase anchoring protein 12)
- USP9X (ubiquitin specific peptidase 9 X-linked)
- KYNU (kynureninase)
- TMEM87A (transmembrane protein 87A)
- DKK3 (dickkopf Wnt signaling pathway inhibitor 3)
- ZSWIM6 (zinc finger SWIM-type containing 6)
- PALLD (palladin, cytoskeletal associated protein)
- SLIT2 (slit guidance ligand 2)
- EFNA5 (ephrin A5)
- MYO9A (myosin IXA)
- DHRSX (dehydrogenase/reductase X-linked)
- MBNL1 (muscleblind like splicing regulator 1)
- ERO1A (endoplasmic reticulum oxidoreductase 1 alpha)
- RABGEF1 (RAB guanine nucleotide exchange factor 1)
- AP3B1 (adaptor related protein complex 3 subunit beta 1)
- FBN1 (fibrillin 1)
- RUNX1 (RUNX family transcription factor 1)
- HSPA5 (heat shock protein family A (Hsp70) member 5)
- PLOD2 (procollagen-lysine,2-oxoglutarate 5-dioxygenase 2)
- BZW1 (basic leucine zipper and W2 domains 1)
- KCNMA1 (potassium calcium-activated channel subfamily M alpha 1)
- DST (dystonin)
- SKIC3 (SKI3 subunit of superkiller complex)
- ERC1 (ELKS/RAB6-interacting/CAST family member 1)
- PDE4D (phosphodiesterase 4D)
- CHD9 (chromodomain helicase DNA binding protein 9)
- NAMPT (nicotinamide phosphoribosyltransferase)
- CAPN2 (calpain 2)
- RPL35A (ribosomal protein L35a)
- YWHAZ (tyrosine 3-monooxygenase/tryptophan 5-monooxygenase activation protein zeta)
- CD55 (CD55 molecule (Cromer blood group))
- TJP1 (tight junction protein 1)
- MGAT5 (alpha-1,6-mannosylglycoprotein 6-beta-N-acetylglucosaminyltransferase)
- DSCAM (DS cell adhesion molecule)
- PRELID2 (PRELI domain containing 2)
- SLC4A7 (solute carrier family 4 member 7)
- MYO10 (myosin X)
- YEATS2 (YEATS domain containing 2)
- CMIP (c-Maf inducing protein)
- UBE2D3 (ubiquitin conjugating enzyme E2 D3)
- SEMA3C (semaphorin 3C)
- RNF130 (ring finger protein 130)
- RPS20 (ribosomal protein S20)
- GNAS (GNAS complex locus)
- ABLIM3 (actin binding LIM protein family member 3)
- SMG1 (SMG1 nonsense mediated mRNA decay associated PI3K related kinase)
- PPFIBP1 (PPFIB scaffold protein 1)
- AGFG1 (ArfGAP with FG repeats 1)
- DPYD (dihydropyrimidine dehydrogenase)
- SEC31A (SEC31 homolog A, COPII component)
- BACE2 (beta-secretase 2)
- RBFOX2 (RNA binding fox-1 homolog 2)
- CDH13 (cadherin 13)
- FBXO11 (F-box protein 11)
- ACTG1 (actin gamma 1)
- NKTR (natural killer cell triggering receptor)
- PARD3 (par-3 family cell polarity regulator)
- RBPJ (recombination signal binding protein for immunoglobulin kappa J region)
- MBOAT2 (membrane bound glycerophospholipid O-acyltransferase 2)
- LRRFIP1 (LRR binding FLII interacting protein 1)
- PDGFC (platelet derived growth factor C)
- LMO7 (LIM domain 7)
- FNIP1 (folliculin interacting protein 1)
- USP25 (ubiquitin specific peptidase 25)
- RPS6KA3 (ribosomal protein S6 kinase A3)
- ANKHD1 (ankyrin repeat and KH domain containing 1)
- ANTXR2 (ANTXR cell adhesion molecule 2)
- SND1 (staphylococcal nuclease and tudor domain containing 1)
- PITPNB (phosphatidylinositol transfer protein beta)
- EXOC4 (exocyst complex component 4)
- GPRC5A (G protein-coupled receptor class C group 5 member A)
- SQSTM1 (sequestosome 1)
- FBXO16 (F-box protein 16)
- CNOT4 (CCR4-NOT transcription complex subunit 4)
- TBC1D22A (TBC1 domain family member 22A)
- ARID4B (AT-rich interaction domain 4B)
- PDS5A (PDS5 cohesin associated factor A)
- STAT3 (signal transducer and activator of transcription 3)
- FNDC3A (fibronectin type III domain containing 3A)
- NIBAN2 (niban apoptosis regulator 2)
- SRPK2 (SRSF protein kinase 2)
- TXNRD1 (thioredoxin reductase 1)
- ROBO1 (roundabout guidance receptor 1)
- CEP290 (centrosomal protein 290)
- GOLGA3 (golgin A3)
- UMAD1 (UBAP1-MVB12-associated (UMA) domain containing 1)
- ARPC1A (actin related protein 2/3 complex subunit 1A)
- BRAF (B-Raf proto-oncogene, serine/threonine kinase)
- MAP3K13 (mitogen-activated protein kinase kinase kinase 13)
- MORF4L2 (mortality factor 4 like 2)
- RPL7 (ribosomal protein L7)

Decreased expression (100):
IGFBP3, FN1, GAPDH, FTH1, POTEF, TIMP3, VIM, SPARC, PKM, FTL, F3, COL6A3, PSD3, SOD2, VEGFA, ZC3HAV1, SERPINE2, UBC, NDRG1, MYH9, EDIL3, CALR, TRIO, PTMA, TENT5A,
TFPI, TOP2A, LOC112694756, P4HB, MAP1B, COL1A1, SDC4, HUWE1, TPI1, C1D, RND3, CXCL8, HILPDA, SERPINE1, ZEB1, CENPF, WASF2, DPYSL2, MSN, TAGLN2, PTPN12, TMEM158, RPS6KC1, ANXA5, HLA-C,
TMSB10, ASPH, RHOA, RBM39, ITFG1, CBX5, S100A10, STRN3, ERC2, AKAP9, TAF15, CUL3, ARFGEF2, RAPGEF6, NCOR2, IGFBP7, AHCYL1, INSIG1, ANKRD17, RSAD2, LAMB1, KDM5B, PDIA6, S100A6, YWHAQ,
SEPTIN7, CCDC88A, CAV1, ITGAV, CCNY, MGRN1, ACTN1, NAV1, HIF1A, PTN, FAM20C, RORA, LMNA, TGFB1, EGR1, SLC6A8, CADM1, CAPZA1, ZNF395, TM4SF1, DHX9, TIMP1, HSP90AB1, POU2F1, SH3BGRL3
